Set: GSE171180,GSE171181 0 V 1 E7107 HUMAN
Species: Homo sapiens
Database: Enrichr library RummaGEO DrugPerturbations 2025
Study: GSE171180, GSE171181
Set type: genes differentially expressed after treatment with a drug or compound
Resource: https://rummageo.com/

Up-regulated or higher (906):
ABCG8, ABHD17B, ABI2, ABL2, ABLIM1, ACKR3, ACP6, ACSL6, ACSM1, ACSS2, ACTA2, ACTN1, ADA, ADAM21, ADAMTS17, ADGRB2, ADM, AFF1, AGAP3, AHCYL2, AHSG, AK4, AK5, AKAP5, AMY1A,
AMY1C, ANKDD1A, ANKRD11, ANKRD26, ANKRD7, ANKS6, ANO7, ANTXR2, ANXA11, ANXA2R, APBA1, APBB3, APH1B, APOLD1, ARFIP1, ARHGAP12, ARHGAP26, ARHGAP35, ARHGEF15, ARHGEF33, ARHGEF40, ARID4B, ARID5B, ARIH1, ARL3,
ARL6IP5, ARMCX3, ARRDC3, ARVCF, ASAP2, ASCL3, ASCL5, ATF3, ATF7IP2, ATG101, ATG4C, ATG7, ATOH7, ATP4B, ATP6V0A1, ATXN2, AURKAIP1, AUTS2, B3GNT2, B4GALT5, BAHCC1, BANP, BCHE, BCL11B, BCL2,
BCR, BEST1, BEX3, BICD2, BMP10, BMP2K, BNIP3, BOK, BORCS5, BPHL, BTBD7, BTG2, BTRC, BUD31, C12orf57, C14orf93, C1QTNF3, C1QTNF9B, C6orf89, C9orf43, CAB39, CACNA1C, CACNA2D4, CACUL1, CADPS,
CALB1, CALHM6, CAMKK1, CAMSAP1, CAMSAP2, CASQ2, CATSPERH, CAVIN4, CBL, CC2D2A, CCDC102B, CCDC15, CCDC18, CCDC30, CCDC73, CCDC77, CCDC88A, CCDC88C, CCM2, CCN4, CCNB1, CCT2, CD1D, CD247, CD38,
CD4, CD40, CD48, CD53, CD69, CD80, CD83, CDH23, CEBPB, CELF3, CEMIP, CENPP, CENPW, CEP192, CEP290, CEP295NL, CEP43, CEP57L1, CEP63, CEP70, CFAP184, CFAP20DC, CFAP97D1, CFTR, CHI3L2,
CHRM3, CIMAP2, CIMIP6, CKS2, CLBA1, CLDN20, CLEC1B, CLHC1, CNMD, CNNM2, CNOT1, CNTNAP1, COG4, COL4A6, COLGALT2, COPS4, CP, CPEB4, CPSF2, CREBBP, CRYBG1, CRYZL1, CSNK1G1, CTDSPL, CTSH,
CTSK, CTXN2, CXXC1, CYB5R2, CYCS, CYP1B1, CYP2C19, CYP3A4, CYP3A7-CYP3A51P, CYP4F2, CYTH3, DAAM2, DARS1, DCBLD2, DDX3X, DDX3Y, DHDDS, DIP2B, DKK3, DLEU7, DLL1, DMAP1, DMXL2, DNAH11, DNAH8,
DNAJB11, DNAJB4, DNAJC19, DNAJC4, DNAJC5B, DNTT, DOCK5, DOK6, DPY19L1, DPYSL2, DPYSL5, DSG3, DTX1, DUS4L, DUSP10, DUSP12, DUSP2, DUSP6, DUSP9, DYNC2I1, DYNLT4, DZIP3, EEF1A1, EEIG2, EFCAB13,
EFHC1, EGLN1, EGR1, EGR2, EGR3, EGR4, ELL2, ELOA2, EMC4, ENAH, ENC1, ENTPD5, ENTPD7, EPHB6, EPHX2, ERGIC1, ERLN, ERN1, ERO1A, ERVH48-1, ETFA, ETS1, EVL, EXT1, EZH1,
F12, FABP3, FAM117B, FAM221A, FAM241B, FAM53C, FAM81B, FAM8A1, FAXDC2, FBXL5, FBXO2, FBXO24, FBXO36, FBXO42, FFAR2, FKBP4, FKBP5, FKTN, FLNB, FLRT1, FN1, FNBP1, FNBP1L, FOS, FOSB,
FOSL1, FRYL, FUS, FUT9, FXYD4, FYB1, FYCO1, FZD9, GAL3ST4, GALK2, GATA1, GATA3, GATAD2B, GBE1, GCSH, GDF7, GDF9, GET1, GFI1, GFOD1, GGCX, GID4, GJA4, GK, GLCCI1,
GLG1, GLT1D1, GLUL, GM2A, GNRH1, GOLGA8N, GOLGA8R, GOLPH3L, GPA33, GPAT2, GPR151, GPR174, GPR18, GPR183, GPR21, GPR52, GPX3, GRAMD2A, GRAMD4, GRAP2, GRB10, GRIN2A, GRK3, GSTT4, GTF3C6,
GUK1, GXYLT2, H1-0, H1-10, H1-2, H1-3, H1-4, H1-5, H2AC11, H2AC12, H2AC14, H2AC20, H2AC21, H2AC25, H2BC13, H2BC15, H3-3B, H3-7, H3C13, H3C7, H4C15, HADH, HAL, HDDC3, HECW1,
HERPUD1, HIGD2AP2, HLA-DQB2, HMGA2, HMX3, HNRNPLL, HOMER1, HOOK3, HPS4, HS3ST3B1, HS6ST1, HSDL2, HSP90B1, HSPA4L, HSPA5, HTR7, IDE, IER2, IER5, IFI27L2, IFNL1, IFT88, IGFBP2, IL17B, IL6ST,
IL7, IL7R, ILRUN, ING1, INPP4A, INTS3, IP6K1, IRAK2, IRF1, IRF2, IRF5, ITGA4, ITGA5, ITGA9, JADE2, JAM3, JPH1, JUN, JUND, KANSL1, KAT2B, KAT6A, KAT6B, KATNAL1, KATNAL2,
KBTBD11, KCNA3, KCNAB2, KCNE5, KCNJ15, KCNN4, KCNS1, KCTD1, KDM5B, KDM6A, KDM7A, KIAA0586, KIAA1614, KIAA1958, KIF27, KIF7, KIZ, KLF6, KLHDC10, KLHDC8B, KLLN, KLRB1, KMT2A, KRABD2, KRABD5,
KRCC1, KRTAP10-10, LARP4B, LASP1, LCA5L, LDAH, LDHA, LDLRAD4, LEPROT, LEPROTL1, LGALS3, LHFPL2, LHFPL3, LHFPL5, LHX4, LINGO4, LIPI, LMBRD2, LMNB2, LMOD3, LNPEP, LNPK, LNX2, LPIN2, LRRC1,
LRRC20, LRRC63, LRRC8D, LRRTM2, LYG2, LYST, LZTFL1, MAGOHB, MAIP1, MAP1B, MAP1LC3B, MAP2K1, MAP4, MAP9, MAPK14, MAPK9, MARCHF3, MBOAT2, MCL1, MEMO1, MESP1, METTL24, MFHAS1, MGARP, MGAT4A,
MIB1, MIMS1, MINDY1, MLLT10, MOAP1, MOCS1, MOCS3, MOV10L1, MPG, MRPS26, MRPS6, MRRF, MSANTD3-TMEFF1, MTA3, MTCL2, MTHFD1, MTHFD2, MTR, MTUS2, MUC21, MYB, MYL12A, MYLIP, MYO1E, MYO5B,
MYO7B, N4BP2L1, NAA11, NAPB, NARS2, NBPF8, NCK2, NCOA3, NDRG3, NDRG4, NDUFB10, NEB, NECTIN3, NFAT5, NFATC4, NFKBIZ, NIPAL3, NOL4L, NOTCH2NLB, NOTCH2NLC, NR4A1, NRN1, NUDCD1, NUMB, OAZ3,
OMD, OMG, OPALIN, OR11H7, OR1B1, OR4D9, OR6P1, OR7C1, OR8G1, OSGEPL1, OSMR, OTUD1, P2RY8, P4HA1, PACC1, PAFAH2, PALLD, PAPSS2, PARP16, PCDHB11, PCDHB16, PCDHB9, PCDHGC3, PDE7A, PDIA6,
PDK3, PDPK1, PEX7, PFKFB4, PGAP1, PGM2L1, PHACTR1, PHETA2, PHF12, PHF21A, PHYH, PIAS2, PICALM, PIK3IP1, PJA1, PKD2L2, PKDREJ, PKIG, PLAC8L1, PLAGL1, PLAU, PLB1, PLEKHA8, PLEKHB1, PLEKHG7,
PLGLB1, PLGLB2, PLK3, PLS1, PLXDC1, PLXNA1, PMAIP1, PML, PMS1, PNMA6A, PNRC1, POLK, PPARGC1B, PPFIA4, PPME1, PPP1R10, PPP1R12B, PPP1R3D, PPY, PRC1, PRG2, PROB1, PRR23E, PRRG2, PRXL2C,
PSMA6, PTCD2, PTDSS1, PTGES, PTGES2, PTK7, PTP4A1, PTP4A2, PTPN21, PTPN9, PTPRU, PURG, PXK, PXT1, PXYLP1, QKI, RAB3D, RAB3GAP1, RAB3IL1, RABL2A, RAD54B, RAG1, RALGDS, RALGPS1, RBBP9,
RBM43, RCOR1, RCSD1, RHOB, RHOF, RHOH, RHOT1, RHOU, RIC1, RNASE12, RNASEH2A, RNF43, ROBO3, ROCK2, RORA, RORB, RORC, RP1L1, RPL14, RPL15, RPL18, RPL27, RPL3, RPL35A, RPL36,
RPL39, RPLP1, RPS14, RPS2, RPS26, RPS8, RRAGD, RRAS2, RREB1, RRM2, RUVBL1, RWDD2A, RXFP4, SAMTOR, SARAF, SASH3, SAXO2, SAXO4, SCAMP1, SCGB3A2, SCHIP1, SCNN1A, SCRN1, SCRT1, SCYL3,
SEC14L2, SEC24B, SEC31B, SELL, SEMA4B, SEMA7A, SEPSECS, SEPTIN6, SERINC5, SERPINE1, SERPINF1, SERTAD2, SESN2, SETD6, SETDB2, SGO2, SGPP2, SH2D1A, SH2D3C, SH3TC1, SHC3, SHISA8, SHOC1, SIAH1, SIK2,
SIKE1, SKP1, SLC12A7, SLC13A4, SLC14A1, SLC14A2, SLC15A2, SLC16A11, SLC16A4, SLC25A21, SLC25A30, SLC25A35, SLC25A4, SLC25A42, SLC26A6, SLC27A3, SLC28A2, SLC2A3, SLC37A3, SLC38A1, SLC39A10, SLC51A, SLC5A3, SLC9A4, SLFN5,
SLX4IP, SMAD6, SMAD9, SMARCAL1, SMIM45, SMTN, SMTNL1, SNAPC5, SNTB2, SNURF, SOAT1, SOS1, SPACDR, SPARCL1, SPATA13, SPATA20, SPDYE18, SPICE1, SPIN3, SPPL3, SPRY3, SPTBN1, SRPK2, SRSF5, SRSF8,
SSBP3, SSH2, ST3GAL6, ST6GAL1, ST7L, STK38, STK39, STRA6, STRBP, STRN3, STX18, STX2, STYXL1, SUFU, SUGT1, SUMO2, SV2C, SWAP70, SYNRG, TAF11, TAGAP, TAOK1, TARBP1, TASP1, TBC1D10A,
TBC1D2B, TBC1D31, TBC1D3B, TBC1D3L, TBCA, TBCE, TBX19, TCAF1, TCEA3, TCEANC2, TCF7, TCP11L2, TENM1, TET1, TFB1M, TFCP2, TGIF1, THEMIS, THSD8, TIAM2, TIGD4, TIMM10B, TIMP1, TIRAP, TLK2,
TLX1, TMC5, TMED5, TMEM107, TMEM116, TMEM125, TMEM131L, TMEM169, TMEM185B, TMEM41A, TMEM63A, TMOD2, TMPRSS5, TMSB4X, TNF, TNFAIP8, TNRC6B, TOM1L1, TOM1L2, TOP6BL, TPCN1, TPD52, TPX2, TRA2B, TRAM2,
TRIM36, TRIM66, TRIM69, TRIM8, TRMT1L, TRPC5, TRPV6, TSC22D1, TSPAN11, TSPAN18, TTC13, TTC28, TTC39B, TTR, TUBA1C, UBE2G1, UBE2H, UBE2K, UBE2R2, UBE2W, UBN2, UBR2, UBR5, UCMA, USO1,
USP28, USP48, UST, UXS1, VANGL1, VAV1, VEPH1, VGLL4, VMP1, VOPP1, VPS41, WASF2, WDR27, WDR37, WDR74, WDR93, WDTC1, WIPF3, WNT2B, XAF1, XKR3, YBX3, YPEL4, ZBED4, ZBTB25,
ZC3H14, ZC3H6, ZC3HAV1, ZC4H2, ZCCHC24, ZFAND2A, ZFHX2, ZFHX3, ZFP36L1, ZFP90, ZFYVE16, ZMAT1, ZMYM1, ZMYM4, ZMYND11, ZNF217, ZNF248, ZNF292, ZNF429, ZNF44, ZNF446, ZNF546, ZNF559-ZNF177, ZNF561, ZNF605,
ZNF610, ZNF658, ZNF660, ZNF763, ZNF878, ZSCAN30

Down-regulated or lower (728):
PER2, TAOK2, MRPL13, RMND5B, DNAJB6, MRPS25, COG2, NOM1, HMGXB3, SRCAP, RBM18, RLIM, ZNF675, ZNF416, UMPS, INCENP, SUPT6H, NPIPB5, CASC3, CDC25A, HIF1AN, PMM2, EXOC7, PTPN1, SNRPA,
CBX2, ZNF740, QRICH1, POLR3E, CD28, DDX17, ACSBG1, G3BP1, SLC25A33, STARD3NL, BPNT2, LTB4R2, PBX2, ZBTB37, PRDM9, ZBTB24, TSPAN3, MYBL2, GGT7, ZBTB34, PRKCSH, ADNP, DNAJC27, MSANTD5, FBXO38,
NAF1, RUBCN, TACC1, EXOSC7, PELP1, MFSD1, HIC2, DDB1, CREM, EFTUD2, ZNFX1, CLK3, NFE2L1, ZNF410, TRIM38, BZW2, ADNP2, ALKBH1, YWHAG, CDH22, FBXW2, RBM25, MTMR14, CHMP6, SEC61A1,
RNF114, RNF19A, MNT, SMARCD1, TDG, SF3B2, TP53INP1, ZNF200, ABCF1, URGCP, RBM48, FBH1, EIF3C, ZNF551, CYFIP1, HSBP1L1, ATP5MG, E2F1, ACLY, KLF3, TOX4, AASDHPPT, ZNF845, ZNF28, SLC30A1,
ANKRD50, AMH, UFD1, BRD1, PRPF6, B4GALT1, SNRNP70, MTSS2, TEDC2, DCLRE1B, NR1D1, KLHL15, GNE, URB2, NUP50, MOSPD1, TKT, SRRD, USP22, GNA15, GEMIN4, TEX261, YARS1, ZNF814, ADIPOR2,
VPS37C, RABL3, TRAPPC3, TMOD1, RHBDD2, HUS1, RECQL4, RACGAP1, ZNF550, CRKL, ACIN1, UBQLN4, DNALI1, CHMP7, ZSCAN32, MED15, HDHD5, NSUN2, ZNF71, CDC42, NCOA5, ARL8B, AK2, CPSF7, PDCD6,
ATP2A2, ZBTB2, MYC, PKM, TLE3, FEN1, RAB22A, MEGF11, LRRC8A, SLC7A1, EXOG, SRRM2, TXLNA, MCM3, STARD3, HRH2, EXOSC5, ZIC2, RGS22, CD59, DAZAP1, PLEKHA3, NR1D2, RXRB, SART3,
NAA50, CNTD1, DVL2, ASB1, UTP4, UNG, RUSC2, ERCC6, SLC60A1, PP2D1, PI4KA, SALL2, RBBP4, WDCP, RFWD3, BTBD6, EME2, PTGES3, AFG2B, PCID2, ABI3BP, OSBP, SNX9, WDR5, GMEB2,
CFB, RAB1A, PRDM4, SMG9, NOP2, RNF216, CLUH, ARID1A, ZNF776, NUFIP1, KANSL2, RASAL3, CCDC97, KCTD4, TEF, SUV39H1, HNRNPL, CNNM1, FASTKD2, SREBF2, ZNF736, ZNF180, CSRNP2, GNAI3, BOP1,
CBX6, SLC36A1, TMEM214, ZC3H7A, MARCHF2, RHEB, FAM168B, SIVA1, HDAC3, LPAR5, MCM7, TEP1, HAS3, SLC2A1, BMP8B, FICD, CLTA, TGFBR1, ZNF268, SAFB, ZNF667, PANX1, AREL1, BIN3, LANCL2,
GID8, CS, AVL9, ZFY, TRPC4AP, RALY, IMP4, DKC1, TRIM75, CCNL2, GPAT4, PON2, TPRA1, ANKRD28, CSK, DCUN1D5, UBTF, STK38L, TMEM18, SLC6A20, MYRF, AOPEP, B3GNT4, PLEKHM1, GOLPH3,
EP400, COPE, BLM, MED17, ETV5, PPP2R3A, AHCYL1, AP1B1, SF3B3, FNTA, GLT8D2, E2F2, SOCS1, RNASE7, SLX1B, TMEM86B, NDUFA10, CD2BP2, GNB2, OBI1, GPR63, IRS2, ID1, PGP, BAZ2A,
DDX56, CRTC2, CASP3, SAFB2, PCDH12, COQ7, CHAF1A, ARMC6, ZNF549, ELOB, ASCC2, EGLN2, VPS4A, NDOR1, EFCAB14, PPM1G, CHPF2, GGA3, ZIK1, SF3B4, KHDRBS1, ZFP42, FOSL2, BIRC5, UBAP2L,
TBC1D10B, SLC25A15, CCNT1, ZNF670, ERCC3, YLPM1, USP36, ROPN1B, DMTF1, HCLS1, NASP, PLAGL2, GOT2, MECP2, ITGA11, PAQR6, ZNF433, FSD2, PNKD, ADAR, CAND1, ACTR1A, TCF19, NAV1, STARD7,
ATP6V0D1, LRRC75A, KLHL42, PDZD2, CCNE2, SPDYE5, DCAF13, SIN3A, GOSR2, HIVEP3, TJAP1, ATP13A1, LEMD2, PHF20L1, SKIL, DHX30, EXO1, CCDC50, HMGXB4, C11orf58, ZNF3, PTCD3, RNASE3, BCL7B, NAGK,
VCP, AP3D1, MFN2, CIRBP, JPT2, ARF3, MXD1, ZNF700, TLN1, DIPK1B, SPOUT1, CLPTM1, RRP1B, MMP21, MTCH1, PANK2, NUTF2, RCC2, PLEKHM2, ATG13, C5orf58, FOXJ2, USP32, CRIM1, MAML1,
IARS1, CSNK2A2, SP2, STRIP1, ILF3, DHX16, RNF220, KATNB1, TTLL12, MSL1, ACVR2B, FN3KRP, BLTP2, TXNRD1, VAPA, REEP1, ZNF17, RBM23, RAB43, ATP5F1A, ERI1, SETD1A, CEMIP2, USF3, ZNF417,
ARG2, AP2M1, KCNH8, SCAF1, LCP2, LUC7L2, TUBB, SMIM29, DHX36, MIER2, ZNF525, ARHGAP30, STX1A, DPP3, FNBP4, VAPB, CSNK1D, USP9X, CHRNA3, LGALS8, SMG5, SMAD1, NDUFA9, UTP25, ZNF367,
TMEM106C, UBXN11, HUS1B, PSMA5, RTF2, STK35, ZDHHC7, HMG20A, PHF1, HECA, NUP85, SMG1, MEF2D, PLIN4, ERLIN1, PANK3, RPN2, ATP6V0E1, FBXO45, ZC3H4, ITM2B, GCNT7, HNRNPUL2, ZBTB5, TGFBRAP1,
EIF2D, GAN, NCBP3, AMDHD2, SUN1, SAP30L, EIF4H, FOXM1, SCUBE3, MED24, ZNF891, MTURN, DDX6, REC8, RASGEF1B, UBALD2, TNFRSF10B, ZNF10, ACOT13, ID3, EZR, VPS72, ZNF808, BEND3, ATP2B1,
PDE4D, GMNN, KAT7, ENOSF1, ZNF142, BRIP1, SGPL1, NRARP, CPSF4, FAM229A, KHSRP, NUP88, ATP6V1E1, FXR2, LARP1, RPP14, OTUD3, ANKRD40, BAHD1, ENPP1, TRIM35, CTPS1, SCAMP2, PTPN11, GLOD4,
RIPK1, C21orf91, ZNF33B, USP7, ELK4, UHRF1, ICMT, MRM2, POGLUT1, SELENOI, TBC1D20, BRAT1, TRAPPC10, FAM20A, KMT2B, RELL1, OSBPL10, RAB6B, LSM2, SDHA, SNX5, GCNT4, CDYL2, YY1, DHX9,
CISD2, CDIP1, ZNF212, BRD9, GIGYF1, PLCE1, ASH2L, TRAF6, MCM5, SLC35H1, KPNB1, AFTPH, CCDC85C, SLC44A2, BOLA2-SMG1P6, DDX11, NAP1L4, HMGCS1, NR4A2, ADAM17, CDC6, SEC24C, PATL1, UBL4A, TP53BP2,
RAD9B, SP8, LSM14B, SEC16A, CD5, SPEM2, RBM28, PSMD3, SLC12A5, RNPC3, POLR1B, SNRNP40, CMPK2, MACROH2A1, DYNC1LI2, EMC8, ACTR8, CCDC39, ZNF384, YTHDF1, PRRC2A, OR5T2, PSMD11, TRIM27, RBM5,
EIF3B, DDX23, MAPKAPK3, ATP5MF-PTCD1, MALT1, PPP2R1A, RNF182, MTMR9, DNAJC24, HEXA, XYLT2, PITPNA, RBX1, ZBTB49, IL15RA, SAP30BP, USP39, SLBP, NRDE2, RABIF, ATG16L1, RBM38, TMEM165, EIF4EBP2, CNOT12,
TM9SF4, UBN1, PWP2, CHUK, GCLC, MBD1, SF3A1, HCRTR1, NEXN, RAB21, TIMELESS, STK40, RNF10, HNRNPM, WSB2, RNASE1, SMIM13, TIMP2, VCPIP1, OFD1, COPB2, MYT1, KCTD10, VRK3, AHR,
MRPL35, INO80, RBM12, NR4A3, RAD54L, RASGRP1, LUC7L, SLC35D1, SLC25A25, SAMD3, KDM5C, MSH6, IP6K2, AKAP8L, PHYKPL, TVP23A, MTMR1, CNOT3, PHF13, MAP3K12, BRPF3, CSNK1A1, IER3, RGS1, LMLN,
CASP2, PRPF8, PAGR1, POGZ, CSRNP1, CD3E, AGER, C1QBP, CSTF1, RMDN2, EMC1, MSL2, PPP1R16B, UBFD1, POM121, C1orf198, TRAIP, PLCH1, TK1, USB1, SLC39A8, SFT2D1, SOCS4, UBR4, GPAA1,
ZNF513, USP42, GHRL, RPRD1B, PES1, B3GALT2, TRRAP, CHRNA5, METAP1, COX19, CRACR2A, TUBB6, EXOC8, AK8, FBXO21, SMARCD3, DGUOK, ALAS1, ZNF627, SLC41A1, ABHD5, NAB2, CTDSP2, METTL13, SFMBT2,
PSEN1, PRCC, TMED9
